Organism: Homo sapiens
Source: Harmonizome dataset Tahoe Therapeutics Tahoe 100M Perturbation Atlas
Set type: drug perturbation
Association: gene-drug perturbation associations by differential expression of gene following drug perturbation
Measurement: gene expression by RNA-seq

Increased expression (100):
CYP1B1, MEF2A, CXCL8, RUNX2, FNDC3B, GRB10, RBM39, PSD3, EREG, ATP13A3, JARID2, RICTOR, CAMK1D, RBPJ, TRIO, WAC, PLA2G4A, ATXN10, FAM13A, USP3, ITPR1, CACNA2D3, CD109, QKI, VRK2,
ALDH1A3, SIK3, TIPARP, KDM3A, ZFAND3, PTGS2, IGFBP3, RNF145, GOLGA4, SETD5, RIOK3, ZNF292, HIPK2, CCNL1, POTEF, UBA6, RAB8B, NPAS2, LPP, MYO1B, NAMPT, MB21D2, NRG1, SSBP2, ZFP91,
CDC73, TBC1D8, NFAT5, VEGFA, ANKRD11, DLG1, NUP58, PDE4D, ABCA1, SNX9, SMAD3, AKAP13, FBN1, SUPT3H, PPP3R1, REL, TSC22D2, AHRR, DPYD, GBE1, ZC3H12C, LIMCH1, RORA, INSIG1, SPAG9,
UGT1A6, RAI14, ADD3, KMT2C, PUM1, BIRC6, BZW1, PARD3, ADAM9, SLC44A1, YWHAG, PDE7B, LRRFIP2, TPST1, USP15, PUM2, STAM, PSMD14, ARRDC3, THBS1, RBMS1, BNIP3L, ECPAS, SUCO, MKLN1

Decreased expression (100):
GAPDH, VIM, TMSB10, CD55, HSP90B1, PTMA, UBC, CD44, FTL, MT2A, HSPA5, RPLP1, BASP1, AHNAK, RPL23, TM4SF1, RPS19, SERPINE1, EEF2, IFI16, RPS8, RPS21, MARCKS, EFNA5, RPL34,
LOX, RPLP2, TPT1, NCOA7, IMMP2L, OSMR, COXFA4L3, PCBP2, RPS29, CANX, RPS24, ENO1, P4HB, RPL32, CALR, RPS11, RPL28, SOD2, TGM2, PDIA4, RBMS3, HLA-B, H1-0, MCL1, LGALS1,
RPL12, KLF6, RPL38, ACTG1, NFKBIZ, SERPINE2, ELL2, CTNND1, RPL19, RPLP0, PABPC1, S100A10, RPS13, RPS27A, RPL35A, EIF1, RPS16, ANGPTL4, RAB27B, RPL37A, ZMYND8, S100A6, TMSB4X, PARP14, KIAA1217,
ABL2, FLNB, RPL36, SLC38A1, RPS25, ANXA2, FN1, SAMD4A, STC1, ASPH, IFI6, RPS5, BTG1, LOC112694756, JUN, NAV2, RPS3, RPL7A, CCNI, TFPI, HDLBP, ANKRD28, CSNK1A1, NHS, MYC

Gene set: Menadione_NCI-H1792
Menadione perturbation in NCI-H1792 cell line (Tahoe Therapeutics)
